CRCGN014_HEPG2_3H:L11
Homo sapiens, Harmonizome dataset Carcinogenome Chemical Perturbation Carcinogenicity Signatures

safrole 40.2 um perturbation at 3 h in HEPG2 (Carcinogenome)

Set type: small molecule perturbation
Association: gene-small molecule perturbation associations by differential expression of gene following small molecule perturbation
Measurement: gene expression by L1000 assay

Increased expression (42):
ADGRE5 ABCC5 ANO1 STIMATE KIF14 ST3GAL5 C2CD2 NR1H2 UBQLN2 E2F2 CHMP6 CXCR4 KCNK1 GSTZ1 GATA3 MAP7 LOC122526780 IKZF1 TIAM1 PSMB8 TPD52L2 TMEM131L EPHX3 ALG6 GALNT15
WDTC1 HPRT1 GID8 FPGS THG1L CHEK2 SGMS1 BCKDHA AMFR NUDT9 MAGEF1 NOD2 UBAC1 CTSL CAV3 GPATCH8 SLC5A5

Decreased expression (39):
NT5DC2, IARS2, CASP7, LDHD, CCNB2, GNAS, TSPAN4, SLC7A5, CCDC86, TLR4, PLK1, CDKN1B, DNM1L, PCCB, HMGCS1, RHEB, EIF5, IDH1, TLCD3A, GNG4, NGRN, DNMT3A, NDUFB2, ARHGEF5, CSNK1E,
SIX6, UBE2Q1, SLC26A3, SLC35G2, DDX25, HMOX1, CLCA1, PPP1R2C, CDX2, FABP1, BEX2, ACAA1, TNP1, PRDM8
